zardaverine-7347
Homo sapiens, Harmonizome dataset CMAP Signatures of Differentially Expressed Genes for Small Molecules

Set type: small molecule perturbation
Association: gene-small molecule associations by differential expression of gene following small molecule perturbation
Measurement: gene expression by microarray

Increased expression (99):
- SKAP1 (src kinase associated phosphoprotein 1)
- MTA2 (metastasis associated 1 family member 2)
- DAPK2 (death associated protein kinase 2)
- LRRFIP1 (LRR binding FLII interacting protein 1)
- MYCL (MYCL proto-oncogene, bHLH transcription factor)
- NPY2R (neuropeptide Y receptor Y2)
- MARK2 (microtubule affinity regulating kinase 2)
- NCAPH2 (non-SMC condensin II complex subunit H2)
- TSGA10 (testis specific 10)
- TWF1 (twinfilin actin binding protein 1)
- INPP5B (inositol polyphosphate-5-phosphatase B)
- TRIM10 (tripartite motif containing 10)
- CDKN1C (cyclin dependent kinase inhibitor 1C)
- COQ8B (coenzyme Q8B)
- TM4SF1 (transmembrane 4 L six family member 1)
- LONP2 (lon peptidase 2, peroxisomal)
- USP20 (ubiquitin specific peptidase 20)
- SLC9D1 (solute carrier family 9 member D1)
- LMBR1L (limb development membrane protein 1 like)
- RBM19 (RNA binding motif protein 19)
- EPOR (erythropoietin receptor)
- DUSP2 (dual specificity phosphatase 2)
- CCDC186 (coiled-coil domain containing 186)
- IRS2 (insulin receptor substrate 2)
- CXCR4 (C-X-C motif chemokine receptor 4)
- GPR137 (G protein-coupled receptor 137)
- ZER1 (zyg-11 related cell cycle regulator)
- SIM1 (SIM bHLH transcription factor 1)
- ZMIZ2 (zinc finger MIZ-type containing 2)
- PARD6A (par-6 family cell polarity regulator alpha)
- FGFR4 (fibroblast growth factor receptor 4)
- GLP1R (glucagon like peptide 1 receptor)
- NDRG2 (NDRG family member 2)
- EFNA3 (ephrin A3)
- HOMER3 (homer scaffold protein 3)
- HHAT (hedgehog acyltransferase)
- RNF208 (ring finger protein 208)
- RARA (retinoic acid receptor alpha)
- SHANK2 (SH3 and multiple ankyrin repeat domains 2)
- ADCY1 (adenylate cyclase 1)
- TRIM45 (tripartite motif containing 45)
- GPR4 (G protein-coupled receptor 4)
- CCP110 (centriolar coiled-coil protein 110)
- DHRS2 (dehydrogenase/reductase 2)
- MYOF (myoferlin)
- NR3C1 (nuclear receptor subfamily 3 group C member 1)
- FBXO11 (F-box protein 11)
- EML3 (EMAP like 3)
- FBXO2 (F-box protein 2)
- WHRN (whirlin)
- AMH (anti-Mullerian hormone)
- SYNPO (synaptopodin)
- SAP30 (Sin3A associated protein 30)
- ITPR1 (inositol 1,4,5-trisphosphate receptor type 1)
- BICDL1 (BICD family like cargo adaptor 1)
- MEIS1 (Meis homeobox 1)
- TBC1D30 (TBC1 domain family member 30)
- EPHA1 (EPH receptor A1)
- ZFTRAF1 (zinc finger TRAF-type and ring finger containing 1)
- NMT2 (N-myristoyltransferase 2)
- DFFB (DNA fragmentation factor subunit beta)
- KLRB1 (killer cell lectin like receptor B1)
- MZF1 (myeloid zinc finger 1)
- DIO2 (iodothyronine deiodinase 2)
- PITPNM1 (phosphatidylinositol transfer protein membrane associated 1)
- EPHB2 (EPH receptor B2)
- CSF1 (colony stimulating factor 1)
- GNA14 (G protein subunit alpha 14)
- NPPB (natriuretic peptide B)
- PDK2 (pyruvate dehydrogenase kinase 2)
- NAIP (NLR family apoptosis inhibitory protein)
- BMP5 (bone morphogenetic protein 5)
- TTC9 (tetratricopeptide repeat domain 9)
- NF1 (neurofibromin 1)
- SPTBN2 (spectrin beta, non-erythrocytic 2)
- SBF1 (SET binding factor 1)
- WDFY3 (WD repeat and FYVE domain containing 3)
- C8ORF60
- EXO5 (exonuclease 5)
- PHF20 (PHD finger protein 20)
- DGCR2 (DiGeorge syndrome critical region gene 2)
- STAG3L4 (STAG3 cohesin complex component like 4 (pseudogene))
- AGT (angiotensinogen)
- MINDY2 (MINDY lysine 48 deubiquitinase 2)
- MIR9-1HG (MIR9-1 host gene)
- ERCC2 (ERCC excision repair 2, TFIIH core complex helicase subunit)
- B4GALT6 (beta-1,4-galactosyltransferase 6)
- KRT19P2 (keratin 19 pseudogene 2)
- PLK3 (polo like kinase 3)
- FAM169A (family with sequence similarity 169 member A)
- PLIN2 (perilipin 2)
- MALT1 (MALT1 paracaspase)
- DRD2 (dopamine receptor D2)
- WSCD1 (WSC domain sialate O sulfotransferase 1)
- TDRKH (tudor and KH domain containing)
- STAM2 (signal transducing adaptor molecule 2)
- TMEM212 (transmembrane protein 212)
- ADGRE5 (adhesion G protein-coupled receptor E5)
- RHOBTB2 (Rho related BTB domain containing 2)

Decreased expression (94):
ACTR8, AKAP12, ALKBH4, ALOX12P2, APOD, ARHGEF5, ARL15, ATAD5, AXIN1, B4GALT2, BMP4, CIRSR, CPPED1, CRBN, CRYBG3, CYP1A1, CYP26A1, DCAF13, DEAF1, DNALI1, DRD1, EEF2KMT, ELOVL4, ENTPD7, EVPL,
FAAH, FAAP24, FBRS, GBP2, GLS2, GNL1, GRB7, H2AC13, H2AC18, HLA-J, HOXC13, IFI6, IGFLR1, INCENP, IPO13, IRF6, ITPKB, JUNB, KATNIP, KIF13B, KLF7, KLHL25, KMT5A, LGALS3BP, LOC100287590,
MAGI1, MCOLN3, NEAT1, NES, NPIPB15, NPY5R, NXPH4, OR7E47P, PAFAH1B2, PCDHB8, PLD3, PODXL2, PPP4R3B, PRPH, RAMP1, RECQL4, SCN1B, SLC12A8, SLC25A22, SLC25A23, SP1, SRD5A3, SREK1IP1, ST3GAL1, SUPT3H,
TBL1XR1, THBS3, TLE5, TRAIP, TRIM25, TSSC4, UPP1, USB1, USP27X, USP6NL, WDR25, WDR91, ZMAT5, ZNF16, ZNF227, ZNF623, ZNF654, ZNF747, ZNF862
